Set: Fluphenazine-22 mg/kg in Corn Oil-Rat-Liver-0.25d
Species: Rattus norvegicus
Database: Enrichr library DrugMatrix
Set type: genes differentially expressed in rat or human cells and tissues after a compound
Resource: https://ntp.niehs.nih.gov/drugmatrix/

Up-regulated or higher (319):
Dctpp1, Tubb4b, Cmc1, RGD1564906, G3bp2, Akr1d1, Serpina10, Acadvl, Fasn, Btf3, Tob2, Hpn, Atp5mc3, Serpind1, Psma6, Tat, Churc1, Tyrobp, Sec23b, Dazap1, Rpl10a, Tsku, Sar1b, Pbld1, Ctss,
Hsd17b2, Psmb7, Ppm1b, Prodh2, Creld2, Dgat2, Gsta2, Sult1e1, Gadd45gip1, Sod1, Mrps23, RGD1563521, Slc25a25, Lars1, Col18a1, Prdx1, Nsdhl, Eif2s2, Msmo1, Rpl39, Tm9sf2, Tsc22d1, C4bpb, Irf7, RT1-Da,
Baat, Hspa8, Myd88, Mrpl11, Cpt1a, Sub1, Herpud1, Erlin1, Wbp2, Stbd1, Trir, Rps19, Timm8a1, Acss2, Shfl, Ndufb8, Mtch2, Mrps7, Acadl, Ppp1r3c, Serping1, Rps11, Ces1e, Txndc15, Rps6,
Isoc2b, Tram1, Nubp1, Iah1, Acly, C18h18orf32, Snrnp25, Acsl5, Aldh3a2, Prph, Grn, Ccl6, Papolb, Pemt, Cfi, Lamtor2, Fetub, Mat1a, Mbl1, Cd302, G6pc1, Rdh11, Bnip1, Cyp51, Csde1,
Mgat4b, Lmbrd1, Mrps25, Ugdh, Cp, G0s2, Uqcrh, Acsl4, Ran, Txnip, Tmbim6, Bsg, Rnf139, Uox, Swi5, Mterf4, Psme1, Serpina3c, Cdo1, Manf, St3gal6, Nnt, Atp5f1a, Lcat, Fads1,
Larp4b, Oaf, Dram2, Hmgcr, Ipo7, Erp29, Cebpa, Oas1k, Ndufa5, Mdh2, Ung, Peli1, Gdi2, Cpb2, Slc3a2, Immt, Macrod1, Bri3, Txn1, Uso1, Slc38a2, Fads2, Pon1, Yrdc, Glyatl2,
Ifrd1, Alb, P4hb, Pgrmc1, Hacd2, Agxt2, Bkgd, Vkorc1, Mgat2, Stap2, Bet1, F10, Usp18, Grpel1, Hacl1, Hspb8, Pdia4, Iars1, Uqcrc2, Mtarc2, Ccdc47, Sdf4, Hp, Pdia3, C4bpa,
Gck, Srsf5, Npc2, Hspe1, Rpl23, Stard10, Sephs2, Sult2a1, Rps20, Acad8, Rpl12, Retsat, Tm4sf4, Selenof, Slc22a18, Apoe, Mvd, Rpsa, Ndufb5, Akr1c14, Bcas2, Slc37a4, Rps10, Mpnd, Per1,
Clec4f, Srd5a1, Fcna, Gstm1, Gsta3, Lyve1, Cox7b, Asns, Dnajc12, Rcl1, Psmb3, CES5, Acads, Fkbp11, Xylb, LOC100912041, Bzw1, Nupr1, Ugp2, Ppa1, Gc, Cfap20, Apoa1, Ostf1, RGD1565157, Ccs,
Slc2a2, Mtarc1, Scp2, Atp6v1h, Urah, Cisd1, Slc38a3, Psph, Lrp11, Sc5d, Rpl10, Nedd4, Vtn, Adprs, Ube2l6, Pck1, Spcs3, Psmb10, Jade1, Cldn3, Acaa1b, Acp2, Psat1, Cmpk1, LOC685548,
Ltap1, Polg2, Ubl4a, Mrfap1, Apoa5, Plac8, Selenow, Sdf2l1, Tsc22d3, Sparc, Lamp1, Arg1, Spp2, Npm1, Plbd1, Hikeshi, Cavin3, Gys2, Gspt1, Gnpnat1, Slc22a1, Gamt, Mfsd2a, Cyp2e1, Klkb1,
Gars1, Ppp2r1b, Naxe, Babam2, Emc2, Fahd2a, Tmem223, LOC100910973, Tmem205, Tmem256, Fmo5, Stat2, Pfdn5, Cyp7a1, Rad23b, Txndc12, Ythdf3, Psma4, Nme2, Klf15, C1s, Reln, Rpl32, Prkd3, Hnrnpk,
Idi1, Adamts1, Selenop, Atp5pb, Cyp2a2, C1qc, Ftcd, Mpc1, Rps3a, Rbbp7, Cars1, Mal2, Tmub1, Tst, Tprg1l, Pnrc2, RGD1561181, Vps29

Down-regulated or lower (281):
Hectd1, Ube2b, Atad1, Psmd4, Cyp3a18, Zfand6, Alad, Cxcl12, Foxa3, Ndufa3, Nipsnap3a, Id3, Hadhb, Gstt3, Asxl1, Slc6a18, Dusp7, Gne, Aif1, Kat2b, Pecr, Ppm1f, Rbp1, Hrg, Bmal1,
Pts, Pah, Mpp1, Nrep, Mag, Maob, Ppp2cb, Kynu, Cth, Napa, Isca2, Lamp2, Sult1a1, Pgk1, Hsd17b10, Cyp1a2, Map2k5, Tmem150a, Aadat, Mmp2, Papss1, Nop10, Osgin1, Ak3, Vegfa,
Ethe1, Capn15, Abcb11, Dus1l, Furin, Tollip, Lman1, Comt, C13h1orf115, Fundc1, Plpp3, Katnbl1, Pccb, Egfr, Adh4, Icam1, Ibsp, Acsl1, Dnase1l3, Rarres2, Gucy1b2, Ddx6, Enpp3, Stt3b, Fzd5,
Dpp4, Ebp, Ece1, Cd14, Slc40a1, Mrps35, Ghdc, Faap24, Dhtkd1, Zfp36l1, Dpys, Arhgef19, Spon2, Adhfe1, Dusp2, Vps51, LOC120102456, Apoc1, C5l1, Msrb1, Tln2, Trappc1, Tcp1, Rida, Cyp2c22,
Trap1, Copb2, Pnrc1, Asgr1, Fabp7, Sdhb, Gnmt, Orm1, Pld2, Creg1, Psmb4, Adtrp, Ttc13, Pcca, Atp5mc2, Serpina3n, Selenbp1, Serpini2, Selenoi, Rai14, Pabir1, Clta, Psmd2, Pcsk7, Gbe1,
Fth1, Ca3, Ang, Rdh16, Mif, Ei24, Popdc2, Bach1, Calm3, Gusb, Kank1, Tmem176a, Ldhal1, Glul, Hhex, Upb1, Cyp2c11, Luc7l2, Zfhx4, Arf4, Gckr, UGT1A6, Apoa2, Kcna2, Lrp6,
Akap4, Lypla1, Hsd17b6, Slc7a12, Rps17, Atp5f1c, Sert1, Hspa5, Cyp2j3, Rab17, Ces1c, Tagln2, Fmo1, Slc38a4, Daam1, Ddc, Ugt2b15, Gpha2, Carhsp1, Abtb2, Esd, Lage3, LOC302085, Cxxc5, Perp,
Insig2, Glod5, Chpt1, Amacr, Clcn1, C9, Cyp3a23-3a1, Apcs, Mrps5, Galnt2, Aox1, Tardbp, Eif5, Tspan31, Proc, Pcyt1a, Tpsb2, Itih3, Gda, Otc, Rack1, Cyp2f4, Cyb5a, Lypla2, Trnt1,
Nlgn2, Crot, Hmga2, Ctsl, Nptxr, Shmt2, Adipor2, Echs1, Slc16a1, Fcgrt, Anapc2, C1qbp, LOC679725, Agt, Phb2, Fam120a, Tnf, Banf1, Dnajc3, Rnase4, Sumo3, Pgam1, Cr1l, Ehhadh, Ahcy,
Adora3, Smad5, Ywhag, Crat, Rrp7a, Decr1, Asic3, Chst10, Scn4a, Gjb1, Cyp2c6, Slc25a30, Rbm8a, Ccng1, Fabp1, Fbp1, Gk, Itih4, Wdr83os, Pxmp2, Slc10a1, Adra1b, Prpsap2, Ppp4r3a, LOC120101643,
Use1, Id2, Pigr, Adh1c, Pcmtd2, Cyp4f6, Tpt1, Cox5a, Rmnd5a, Cib2, Acox1, Med1, Fbxw5, Mgat3, Tacr1, Dapk1, Clu, Tgoln2, Fyttd1, Mgst1, Ldha, Slco2b1, Rb1, HSD3B, Rab11a,
Snw1, Phlda3, Cisd3, Nlrp6, Clpx, Smpd1
